Gene set: SB-203580
Species: Homo sapiens
Database: Enrichr library LINCS L1000 Chem Pert Consensus Sigs
Set type: genes differentially expressed after treatment with a drug or compound
Resource: https://maayanlab.cloud/sigcom-lincs/#/Download

Up-regulated or higher (249):
VCAN HPF1 GIMAP6 SLC25A12 ARHGDIB UPK1B ABHD10 GALNT11 FABP7 RAC2 ESR1 OSBPL3 ARPC1A TMEM204 TFPI2 SP110 AEBP1 SEMA3A AURKB NOP56 NEBL FHOD3 ASCL1 HACD3 NR2F2
PARP2 GINS2 UBE2C S100A2 EVI2A ALDH1A3 C2CD2 HOPX DEFB1 DKK1 BICD1 CBR3 PKIA PCLAF MYOF PRPS2 FERMT1 CXADR ANXA1 THBS2 RTN3 S100A6 TSPAN5 UBR7 AP3M2
RBP1 DHRS2 NR2F1 TFDP1 DPY19L1 KIAA0753 SORL1 FOSL1 PLAAT4 MAPKAPK3 MCM5 RRM1 ANXA6 POLG2 FXYD5 TCF21 SRPX SRPX2 ASH2L ARPC1B SLCO1B3 PTK6 PITPNC1 EIF5A TOP2A
FJX1 ABHD11 ELAVL1 SPARC DTL HMGA1 MMP1 HHEX SPRR3 IER2 LRRC17 TRIM14 CXCL8 TACSTD2 TPGS2 CCNB2 CEP55 SPRY2 F2R NBL1 POLE2 RFC5 SMS CRK RPS4Y1
IDE PEG3 ZDHHC6 WLS PTPRN2 SOX9 AK4 LMO4 BCHE BRCA1 PCNA ADAM28 SPAG16 COL10A1 PRKACB CDCA4 ZNF185 TGFBR2 PLN SH3TC1 MECOM HMGA2 HDAC9 HAL MTHFD1
PIBF1 LIG1 GSTP1 STEAP1 KLK10 BMP2 GPX1 CENPU COTL1 CAVIN3 ZC2HC1A DUSP6 ALCAM ERAP2 LMNB1 LTBP1 MRPL58 PIK3CD AKR7A2 RANBP1 ZWINT BIK KRT7 BIRC5 TRIP13
KLF6 AKAP12 ADCY2 NASP HSDL2 NAV3 GINS1 CAPG CIAO3 SFRP4 MSH2 CAST PCTP PXMP2 ABLIM1 AHCY BPHL SERPINE2 CALD1 PAEP WWTR1 CYP4B1 F3 STK10 HLTF
PLPBP CLEC11A RNASEH2A NFIB NUP93 SORD ERLIN2 EPHA4 UPP1 ASRGL1 PRKCA CHL1 NUP85 SMURF2 PODXL PRIM1 RMI1 GALNT6 ICAM2 C7 NRGN HELLS SERPINB2 RAD54B THYN1
RGS10 GOLM1 FEN1 NAV2 PLAUR CAMK2N1 SCGB2A1 PSCA NQO1 JPT1 PLAU DPYSL3 ENOPH1 APOBEC3B ZFP36L1 CDC20 DPYD NT5E IFI16 MAN1C1 SUCLG2 CX3CR1 ILK IDH2 EEF1D
LGALS1 FBLN5 PBX3 ELK3 GNG11 RFC2 BHLHE41 ADAM9 AHNAK2 MDK NMI GATM HAUS4 HS3ST1 ADD3 TMEM230 CDK1 ARHGAP29 GYPC CDC42EP4 TXNDC9 GGCT SRSF1 LY96

Down-regulated or lower (246):
ABCB1, ABCC3, ABHD4, ACAA2, ADAMDEC1, ADM, ADO, AKAP9, AKR1B10, AKR1C1, AKR1C2, AKR1C3, ALDH1A1, AMDHD2, ANPEP, AOPEP, APOD, ARHGAP44, ARID4B, ARPP19, ARPP21, ASNS, ASS1, ATG9A, ATP1B3,
BEX1, BTG1, CA2, CCL18, CCL19, CCL4, CCL8, CD40, CD8A, CDIPT, CDKN1A, CFD, CFTR, CHI3L1, CHPT1, CLCA1, CLCA4, CNIH1, COCH, COL2A1, COL9A3, COXFA4L2, CREG1, CRISP3, CRY1,
CRYAB, CXCL10, CXCL11, CXCL13, CXCL9, CYP1A1, CYP1B1, CYP26B1, DDIT4, DEFA5, DENND1B, DEPTOR, DERL1, DHRS11, DLX2, DMBT1, DNAJB9, DNAJC6, DSP, EDN3, EEF1A2, EFNA1, EIF1B, EIF2AK3, EMC3,
ENPP2, EPS8L2, EXT1, FABP1, FGB, FGF13, FGG, FKBP11, FNDC3B, FOSL2, FOXO4, FXYD3, G6PD, GABARAPL1, GABRE, GATA6, GCG, GCH1, GCLC, GCNT3, GLA, GPNMB, GPR88, GSTA1, GSTM3,
GUCA2A, GZMA, GZMB, HBP1, HERPUD1, HIVEP1, HMGCS1, HMOX1, HOOK2, HSPA2, HSPA4L, HSPB8, IL32, ISCA1, JCHAIN, KHNYN, KIF5B, KLRK1, KMO, KRT14, KRT16, LDOC1, LEF1, LGALS4, LRP10,
LRP12, LUM, MAGEA1, MAGEA12, MAGEA3, MAGEA4, MAGEA6, MAP7, MAPK6, MAPKAPK2, MCOLN1, ME1, MED13, MEP1A, MPP1, MPPED2, MS4A12, MT1M, MTM1, MUC2, MUC5B, NCOA1, NDUFAF4, NEFM, NELL2,
NFE2L1, NR3C1, NRBF2, NTS, NUPR1, OPN3, P2RY14, PCK1, PDZK1, PENK, PERP, PGGHG, PHACTR2, PIP5K1B, PLA2G2A, PLAAT1, PLK2, POSTN, PPM1B, PRF1, PRSS8, PTP4A1, RAPGEF2, RCAN1, REEP1,
REG1A, REG1B, REG3A, RELB, RGS5, RLF, RNF19B, RPRD2, RTN2, RUNDC3B, S100A10, S100P, SCRG1, SECISBP2L, SELENBP1, SELENOP, SERINC1, SERPINA1, SERPING1, SFTPB, SI, SIAH2, SIDT2, SIRT3, SLC16A1,
SLC26A2, SLC26A3, SLC27A2, SLC2A1, SLC30A1, SLC38A1, SLC39A14, SLC3A2, SLC6A8, SLC7A11, SLC7A5, SLPI, SMAD7, SMPDL3A, SPRED2, SPRY1, STC2, STK26, STRN3, SUCO, SULT1A1, SV2C, SYBU, TCF4, TENT5C,
TFF1, TGFBR3, TIMP3, TIPARP, TLE4, TM4SF20, TNFAIP6, TNFRSF17, TPD52L1, TSC22D3, TSPAN13, TSPYL2, UBR2, USP12, USP7, WDR45, WTAP, XBP1, XPO7, ZEB2, ZG16
